Gene list: GSE80305_2_v_0_cop1_human
Species: Homo sapiens
Database: Harmonizome dataset RummaGEO Gene Perturbation Signatures
Description: gist882 sicop1 cell line knockdown cop1 dmso human gist cells vs gist882 sicop1 cell line knockdown cop1 100nm pd0325901 human gist cells (RummaGEO, )
Study: GSE80305
Link: https://rummageo.com/term-search?q=GSE80305
Set type: gene perturbation
Association: gene-gene perturbation associations by differential expression of genes across RNA-seq samples from NCBI GEO
Measurement: gene expression by RNA-seq

Increased expression (50):
AIRE, ANKMY2, BCL9L, BCOR, BCORL1, BMF, CDKN1B, CNKSR3, CXCL12, CYP1B1, DAW1, DEPP1, DIRAS1, FBXO32, FZD2, GATA2, GMNN, HEY1, ID2, IFIT1, INSIG1, IRF1, IRF8, JDP2, KCNJ8,
LRIG3, MID1IP1, MNT, MSL1, MYH4, NUDT4, OR8G5, OTX1, PHF13, PLSCR2, PNRC1, PPP1R3C, PXMP2, RDH10, RGMA, RNF103, RUNX1T1, SH3BP4, SLC2A1, STOX1, TFAP4, TIPARP, TMEM50B, TSC22D1, ZFP36L1

Decreased expression (81):
ACKR3, ADM, AHR, ARF6, B3GNT6, BCL10, CCN2, CHSY3, CITED2, CXCR4, CYRIB, DNAJC21, DUSP4, DUSP5, DUSP6, EGR1, ETV5, ETV6, FILIP1L, FOS, FOSB, FOSL1, FZD8, G0S2, GADD45A,
GPR3, GPR37, HAS2, HHEX, HOXA1, HOXA3, IBA57, IER5, IRF2BP2, LCMT2, MAFG, MAP3K8, MEOX2, MFAP5, OSR1, PER2, PHLDA1, PLK3, PLSCR1, PMAIP1, PPP1R3G, PPP3CA, PTGS2, PTPRE, RAPGEF5,
RASGEF1B, RELT, RGS4, RHEBL1, RND3, RNF115, SGK1, SHOX, SLC20A1, SLC25A25, SOX21, SPRED1, SPRED2, SPRED3, SPRY1, SPRY2, SPRY4, STAMBPL1, STEAP1B, STK17A, TBX2, TCF21, TGIF1, TIAM2, TNFAIP8,
TSLP, UTP3, VCAM1, YRDC, ZFP36, ZNF608
